Gene set: AA-28-PM33_0.01uM
Species: Homo sapiens
Database: Harmonizome dataset NIBR DRUG-seq U2OS MoA Box Gene Expression Profiles
Description: Dose=0.01uM, Cromolyn, Mediator Release Inhibitors targeting S100P (Novartis, 2882)
Link: https://pubchem.ncbi.nlm.nih.gov/compound/2882
Set type: drug perturbation
Association: gene-drug perturbation associations by differential expression of gene following drug perturbation
Measurement: gene expression by RNA-seq

Increased expression (4):
PPDPF RPL31 TMEM258 CIART
